Set: CPC007 HA1E 24H-BRD-K05153001-10.0
Species: Homo sapiens
Database: Enrichr library LINCS L1000 Chem Pert
Set type: genes differentially expressed after treatment with a drug or compound
Resource: https://clue.io/

Up-regulated or higher (126):
AAMDC, ABCA1, ACTL7A, ADCYAP1, ADD3, ADGRB2, ADH5, AGFG2, AKT3, ALDOB, ALOX5AP, ANK1, ANK2, ANKRD12, ANP32A, APOBEC3G, APOE, ASRGL1, AZGP1P1, B3GALT1, BBLN, BMP3, BNC2, BTG3, C2CD5,
C6orf62, CA4, CACNA1G, CACNA1H, CAMSAP2, CASKIN2, CCL25, CCR9, CCT6A, CD81, CDH3, CDHR1, CDK16, CEP164, CEP97, CFH, CGGBP1, CHD1L, CLN3, CLOCK, COBL, COL1A1, COL8A2, CRELD2, CRTC1,
CTF1, DLEC1, DSE, DSP, DST, DYNC1LI1, EDA, EIF3A, ELK4, EP300, ERLIN1, ESR1, FERRY3, FHIP2B, FOXC2, FZD9, GAPDH, GFI1, GNAT1, GNAT3, GRID2, GTSE1, GYS1, H4C1, HCCS,
HDAC6, HDC, HSD17B11, HSPH1, IGHM, IMPG1, INVS, ITPR2, JUN, KAZALD1, KCNA6, LIG3, LOXL1, MAGEB2, MAIP1, MAPRE3, MELK, MVB12B, NPRL3, NRF1, OARD1, OGT, OSGIN1, OXSR1, PCCB,
PCDH1, PCK2, PKP3, PMAIP1, PMM2, PTK2B, RBM15B, RNF34, SCCPDH, SLC25A46, SLC27A3, SLC35A1, SMC1A, SNCA, SPACA9, SYNGR3, TAX1BP1, TFDP1, TMEM258, TRAP1, TRIM13, UBE2C, UNC93B1, VWA7, ZNF292,
ZSCAN32

Down-regulated or lower (143):
- CEP57 (centrosomal protein 57)
- ARHGDIA (Rho GDP dissociation inhibitor alpha)
- CTDSP1 (CTD small phosphatase 1)
- SPINK2 (serine peptidase inhibitor Kazal type 2)
- FGFR3 (fibroblast growth factor receptor 3)
- IFI44L (interferon induced protein 44 like)
- IFT74 (intraflagellar transport 74)
- OGFRL1 (opioid growth factor receptor like 1)
- CACNG5 (calcium voltage-gated channel auxiliary subunit gamma 5)
- HAUS7 (HAUS augmin like complex subunit 7)
- BATF (basic leucine zipper ATF-like transcription factor)
- ADAM17 (ADAM metallopeptidase domain 17)
- GNAI3 (G protein subunit alpha i3)
- CCNC (cyclin C)
- SPDL1 (spindle apparatus coiled-coil protein 1)
- FNDC4 (fibronectin type III domain containing 4)
- SATB1 (SATB homeobox 1)
- DNAH6 (dynein axonemal heavy chain 6)
- WNT7A (Wnt family member 7A)
- TSKU (tsukushi, small leucine rich proteoglycan)
- NR2E3 (nuclear receptor subfamily 2 group E member 3)
- PPID (peptidylprolyl isomerase D)
- ABLIM1 (actin binding LIM protein 1)
- OXCT1 (3-oxoacid CoA-transferase 1)
- BCLAF1 (BCL2 associated transcription factor 1)
- DAXX (death domain associated protein)
- CUL5 (cullin 5)
- CHD9 (chromodomain helicase DNA binding protein 9)
- HLA-DMA (major histocompatibility complex, class II, DM alpha)
- GGA1 (golgi associated, gamma adaptin ear containing, ARF binding protein 1)
- CYP1A1 (cytochrome P450 family 1 subfamily A member 1)
- APRT (adenine phosphoribosyltransferase)
- CDK2 (cyclin dependent kinase 2)
- ANAPC5 (anaphase promoting complex subunit 5)
- MAN2B1 (mannosidase alpha class 2B member 1)
- CEP85 (centrosomal protein 85)
- STAT5B (signal transducer and activator of transcription 5B)
- ZNF10 (zinc finger protein 10)
- AKT1 (AKT serine/threonine kinase 1)
- COPZ1 (coat protein complex I subunit zeta 1)
- MOG (myelin oligodendrocyte glycoprotein)
- CDKN1C (cyclin dependent kinase inhibitor 1C)
- CDC25A (cell division cycle 25A)
- FDFT1 (farnesyl-diphosphate farnesyltransferase 1)
- COPE (coat protein complex I subunit epsilon)
- REEP4 (receptor accessory protein 4)
- FKBP1A (FKBP prolyl isomerase 1A)
- HNF4A (hepatocyte nuclear factor 4 alpha)
- ACOX1 (acyl-CoA oxidase 1)
- CCL18 (C-C motif chemokine ligand 18)
- XBP1 (X-box binding protein 1)
- BUB1 (BUB1 mitotic checkpoint serine/threonine kinase)
- NOP14-AS1 (NOP14 antisense RNA 1)
- CNOT8 (CCR4-NOT transcription complex subunit 8)
- GRN (granulin precursor)
- CDKN2D (cyclin dependent kinase inhibitor 2D)
- IDH3B (isocitrate dehydrogenase (NAD(+)) 3 non-catalytic subunit beta)
- CIB2 (calcium and integrin binding family member 2)
- ANGEL2 (angel homolog 2)
- HMGCS1 (3-hydroxy-3-methylglutaryl-CoA synthase 1)
- NAXD (NAD(P)HX dehydratase)
- ERAL1 (Era like 12S mitochondrial rRNA chaperone 1)
- KIFBP (kinesin family binding protein)
- SLC37A4 (solute carrier family 37 member 4)
- WSB2 (WD repeat and SOCS box containing 2)
- NCK2 (NCK adaptor protein 2)
- DUSP26 (dual specificity phosphatase 26)
- CHRNA4 (cholinergic receptor nicotinic alpha 4 subunit)
- PKLR (pyruvate kinase L/R)
- CHD8 (chromodomain helicase DNA binding protein 8)
- NOTCH1 (notch receptor 1)
- ARID5B (AT-rich interaction domain 5B)
- BCL7A (BAF chromatin remodeling complex subunit BCL7A)
- CD164 (CD164 molecule)
- RPA1 (replication protein A1)
- CAPZA1 (capping actin protein of muscle Z-line subunit alpha 1)
- SLC35F2 (solute carrier family 35 member F2)
- CPSF7 (cleavage and polyadenylation specific factor 7)
- ARHGAP28 (Rho GTPase activating protein 28)
- GTF2A1 (general transcription factor IIA subunit 1)
- PIGB (phosphatidylinositol glycan anchor biosynthesis class B)
- GADD45B (growth arrest and DNA damage inducible beta)
- NFATC4 (nuclear factor of activated T cells 4)
- DDAH1 (dimethylarginine dimethylaminohydrolase 1)
- CALM1 (calmodulin 1)
- TMED10 (transmembrane p24 trafficking protein 10)
- H4C4 (H4 clustered histone 4)
- PXN (paxillin)
- NPEPL1 (aminopeptidase like 1)
- RREB1 (ras responsive element binding protein 1)
- PLEKHH3 (pleckstrin homology, MyTH4 and FERM domain containing H3)
- ASPH (aspartate beta-hydroxylase)
- ASB1 (ankyrin repeat and SOCS box containing 1)
- CTBS (chitobiase)
- ANKRA2 (ankyrin repeat family A member 2)
- FLAD1 (flavin adenine dinucleotide synthetase 1)
- DCK (deoxycytidine kinase)
- RPN1 (ribophorin I)
- SSBP2 (single stranded DNA binding protein 2)
- TJP1 (tight junction protein 1)
- GPR137 (G protein-coupled receptor 137)
- KRT31 (keratin 31)
- PATZ1 (POZ/BTB and AT hook containing zinc finger 1)
- SOX11 (SRY-box transcription factor 11)
- AP3D1 (adaptor related protein complex 3 subunit delta 1)
- INTS9 (integrator complex subunit 9)
- COCH (cochlin)
- CASQ2 (calsequestrin 2)
- POP4 (POP4 ribonuclease P/MRP subunit)
- IGF2R (insulin like growth factor 2 receptor)
- CTNNA1 (catenin alpha 1)
- BAIAP2 (BAR/IMD domain containing adaptor protein 2)
- POU3F2 (POU class 3 homeobox 2)
- ADCY2 (adenylate cyclase 2)
- ATXN2L (ataxin 2 like)
- IDH3G (isocitrate dehydrogenase (NAD(+)) 3 non-catalytic subunit gamma)
- CA12 (carbonic anhydrase 12)
- DLX5 (distal-less homeobox 5)
- CCDC92 (coiled-coil domain containing 92)
- ASIC2 (acid sensing ion channel subunit 2)
- LHCGR (luteinizing hormone/choriogonadotropin receptor)
- CDKL3 (cyclin dependent kinase like 3)
- CD36 (CD36 molecule (CD36 blood group))
- DSG2 (desmoglein 2)
- ABCF2 (ATP binding cassette subfamily F member 2)
- GMFB (glia maturation factor beta)
- PPIB (peptidylprolyl isomerase B)
- ACTR5 (actin related protein 5)
- CIZ1 (CDKN1A interacting zinc finger protein 1)
- ALDH7A1 (aldehyde dehydrogenase 7 family member A1)
- DPT (dermatopontin)
- RADX (RPA1 related single stranded DNA binding protein, X-linked)
- EIF3M (eukaryotic translation initiation factor 3 subunit M)
- APC (APC regulator of Wnt signaling pathway)
- SPAG7 (sperm associated antigen 7)
- ARL4D (ARF like GTPase 4D)
- NRXN2 (neurexin 2)
- MAPKAPK2 (MAPK activated protein kinase 2)
- HDGFL3 (HDGF like 3)
- PPIL2 (peptidylprolyl isomerase like 2)
- ACAA2 (acetyl-CoA acyltransferase 2)
- CTDP1 (CTD phosphatase 1)
- APC2 (APC regulator of Wnt signaling pathway 2)
